# Bortezomib_LS 180

Organism: Homo sapiens
Source: Harmonizome dataset Tahoe Therapeutics Tahoe 100M Perturbation Atlas
Set type: drug perturbation
Association: gene-drug perturbation associations by differential expression of gene following drug perturbation
Measurement: gene expression by RNA-seq

Bortezomib perturbation in LS 180 cell line (Tahoe Therapeutics)

Increased expression (100):
HSP90AA1, SLC12A2, MUC6, GAPDH, HSP90B1, PTMA, VEGFA, ITGA6, LMO7, LDHA, LGR4, TMSB10, GOLGA4, EZR, PTGES3, AFF1, NFAT5, MT2A, POTEF, ERO1A, NDRG1, SRRM2, ABHD3, P4HA1, RPS8,
MED13, FAT1, LGALS3, YBX1, TXNIP, P4HB, KMT2E, TPM3, PHLDA1, CALR, PSME4, HNRNPA2B1, ARIH1, FTH1, GPBP1, PNN, ENO1, HSPH1, SIK3, SLMAP, HSPD1, HNRNPA1, LOC102724023, PSMD14, BRD2,
EPS8, MBNL2, FHIP1A, TPI1, KTN1, CENPF, CHORDC1, UBE2H, MYO5B, PDZD8, PELI1, LOC112694756, GAREM1, ESYT2, PABPC1, SOX9, LMNA, GCLC, AKAP9, PKM, TMF1, HSPA9, TSC22D2, MT1E, KRT18,
SREK1IP1, FOSB, RPS26, PPDPF, PPP1R15A, UNC13B, FXR1, HNRNPC, DYRK1A, RAB7A, EHF, WHRN, ZNF292, SRRM1, APLP2, ZFC3H1, RBM25, PRRC2C, PSMA7, RPL17-C18orf32, TGFBR3, RPL36, BNIP3L, PFN1, CLCN3

Decreased expression (100):
CD55, VCL, NPSR1, ANTXR2, TPT1, NALF1, GPHN, CEMIP, PDLIM5, MYO1E, S100P, RPL12, CCSER1, AGAP1, SLC7A11, HSP90AB1, PALLD, IMMP2L, GMDS, AHNAK, ASPH, LPP, LAMA4, SERPINB1, PIGR,
ONECUT3, TPM4, SLC35F3, FHIT, APBB2, SMYD3, GPRC5A, IER3, TNS4, RPS24, PRSS3, PDE4D, GRIN2B, KRT6A, ANXA2, FTL, FLNB, UBC, FHL2, TAS2R14, RPL4, ALCAM, SLC20A2, ATP1B1, ITPR2,
MAML3, SNTB1, POF1B, AHCYL2, ITGB1, CD46, HSD17B12, SAMD5, NFIA, NR4A1, HSPA5, GNB1, UBB, FERMT1, PSD3, PTPRG, ARL15, ZBTB20, SCD, ITGA2, TUFT1, MECOM, ROCK2, TXNRD1, KRT16,
TBC1D22A, NRXN3, LARGE1, DIAPH2, ANKRD10, MBNL1, MDM2, RPL26, MTAP, ARHGAP5, OSBPL10, SETX, DENND1A, MAML2, EXOC4, PKP2, LDLR, RPLP0, ABR, RABGAP1L, RNF43, LAMC2, ACTN4, EGR1, RPL13A
